Cefotaxime
Homo sapiens, Enrichr library LINCS L1000 Chem Pert Consensus Sigs

Set type: genes differentially expressed after treatment with a drug or compound
Resource: https://maayanlab.cloud/sigcom-lincs/#/Download

Up-regulated or higher (248):
ABL1, ADD3, AHR, AK5, AKAP12, AKR1B1, ALDH1A1, ALDH1A2, ALDH9A1, AMD1, ANPEP, ANXA10, APLP2, APOBEC3G, ARL6IP1, ATP8A1, AZGP1, BCHE, CA2, CALD1, CAPG, CASP2, CD164, CD44, CD69,
CDC20, CDC25B, CDC42EP3, CEACAM1, CHI3L1, CLCA4, CLDN7, CNN3, COG7, COL6A3, CRABP2, CRAT, CRYBG1, CX3CL1, CXCL12, DBI, DCBLD2, DCK, DERL1, DIO1, DIPK1A, DKK1, DNAJB1, DNAJC13, DOCK10,
DPYD, EFNB2, EIF5A, EML3, EMP1, EMX2, ENC1, ENG, EREG, ERLIN1, EXT1, EYA2, FABP4, FBXO21, FCGBP, FGFR2, FXYD5, GABRE, GABRP, GALC, GALNT12, GALNT3, GDF15, GLIPR1, GNAQ,
GNAS, GNG11, GNG12, GPNMB, GPR18, GREM1, HAS2, HDHD5, HHEX, HLA-DMA, HLA-DMB, HNRNPL, HOXC6, HS2ST1, HSPA4, HSPA8, ID1, IFI16, IFNGR1, IGFBP2, IGFBP5, ITGA4, ITGA6, ITM2C, KANSL2,
KDM5D, KIF2A, KMO, KRT15, KRT19, KRT23, LDB2, LGALS9, LITAF, LPAR6, LY6E, LYN, MAF, MAGEA3, MAGEB2, MAN1A1, MAN1C1, MAPK1, MED24, MGAT4A, MMD, MMP12, MMP7, MORC3, MPPED2,
MRPS2, MTMR6, MYBL1, NCAM1, NETO2, NFATC3, NFE2L2, NPTX1, NR2F1, NRGN, NRP1, NT5E, NUPR1, OAT, OLFM4, ORM1, P2RX5, P2RY14, PBLD, PCNT, PDE2A, PDE4B, PDE8B, PDGFRA, PDP1,
PHTF2, PID1, PLAAT4, PLAC8, PLAT, PLCB1, PLCB3, PLK2, PLPP3, PLXNA2, PMP22, PRAME, PRC1, PRKCA, PRKCB, PRKD3, PROM1, PRSS12, PSME4, PTDSS1, PTPRM, PTPRO, PTS, PUF60, PXMP2,
RAB11FIP2, RAB25, RAF1, RARRES1, RBM34, RFTN1, RGCC, RGS1, RGS4, RNF125, RNF130, RNF138, RRAS2, RRS1, SELENBP1, SELENOT, SERPINE2, SETBP1, SFRP1, SGK1, SLC3A1, SLC4A4, SLC5A6, SLIT2, SMAGP,
SMC2, SMURF2, SNAI2, SNX13, SORBS2, SPEN, SRGN, SRPX, SRSF3, SRSF7, ST3GAL5, STAP1, STC2, STEAP1B, STIMATE, STX1A, SUCLG2, SUMO3, TARBP1, TBL1XR1, TBPL1, TBX3, TBXA2R, TCF4, TFEC,
TFRC, TGFBI, TGFBR2, TLE4, TMC5, TMEM164, TMEM268, TMPRSS2, TMSB15A, TNFAIP3, TRIB2, TRIB3, TRMT2B, TSPAN4, UBA6, UQCRFS1, VTCN1, WNT5A, WSB2, WT1, XYLT1, ZNF266, ZNF586

Down-regulated or lower (247):
SLC19A2, SASH3, PKM, LTBP1, LAMB3, CRELD2, PRKAR1A, GBP2, MNAT1, CFB, TES, KLK5, PCDH9, BST2, SPINK1, UCP2, ELN, LCN2, SPRR2B, NDUFA8, MERTK, TNFSF10, MRPS30, USP48, OAS1,
HMGCS1, CPE, CST1, SFRP4, FBXO2, LMO3, PKP4, COL11A1, TGFB3, SALL2, GRN, IGHMBP2, CHAC1, COMP, SPRR1A, S100A8, GNB1, ASCL1, COL9A2, SIRT3, STK26, TENM1, DAPK1, LMCD1, GRP,
CLU, EFHC1, CDKN1B, TPBG, ACKR3, VDAC1, CXCL13, WDR45, RBP4, LYPLA1, ATG3, KIF14, KLK11, BATF, TUBB2B, IGF1, UBA1, FGFR1, FN1, LYRM4, SIX1, LAMC2, COL18A1, NQO2, APOBEC3A,
IL1B, CBX1, CXCL14, SYBU, RELB, F13A1, ZIC1, SERPINA1, TMBIM1, SERF2, WFDC2, WDR19, NAT1, CPT1A, MAGED2, AOC3, BMP2, IL32, TPP1, F3, HSPB8, CARMIL1, HPRT1, PLEKHB1, CNMD,
AIM2, PTPRZ1, CGA, CFH, ETS2, APOD, SFN, MYLK, MTUS1, STK39, IL1RN, ACOT13, LGSN, ADA2, SPRR1B, HDGFL3, ENPP1, NEBL, ISG20, RASL12, UBQLN2, DECR1, IL36G, ANXA3, DAAM1,
CD163, PLIN1, MYH10, CTSE, PRDX2, SELENOP, EGR3, TBC1D16, CD55, NEFH, ARMCX2, SDC4, AKR1C1, LGALS3BP, AKAP8L, IRF4, SYNGR2, ZNF589, NPY1R, S100A9, TNFAIP6, TSPAN13, OFD1, COX7A1, GPRC5A,
WBP2, TM4SF4, KLF13, ARID3B, YWHAE, LPCAT1, IFI27, TYMP, HILPDA, INSR, CETN2, HS1BP3, MYO5C, MARCKS, TLE1, SSR4, SFTPB, SULT1C2, MT1E, RHOB, HMOX1, CST4, DSTN, BPHL, ICA1,
SORBS1, ALOX15B, CRCT1, BASP1, CRK, NPC1, PLBD1, DHCR7, TENT5A, COL4A5, RAB9A, RBKS, MAMLD1, DEFA4, ACVR1, PRR7, POU2AF1, FZD5, PXDN, SMCO4, ITGAV, TXNDC9, CTH, CD4, RBM3,
MT1HL1, INHBA, TFF1, PLTP, FPR1, ENOPH1, ATP1A2, COX7B, RARRES2, NARF, PLEKHM1, GYG2, APPBP2, NR4A1, S100A12, MYL9, BCL6, AKR1C3, GPC4, AKR1C2, ELOVL5, ZMYND8, CRISPLD2, RMND5A, PRDX4,
ISG15, MZB1, BHLHE41, SLC38A1, TNIP1, KIAA0753, MMP9, CTSV, BSG, THBS1, BEX1, EIF5B, CST3, G0S2, ALDOC, SH3TC1, VWF, ICAM2, PELI1, THBS4, BRD4, NPDC1
